Set: Sparfloxacin-450 mg/kg in Corn Oil-Rat-Liver-1d
Species: Rattus norvegicus
Database: Enrichr library DrugMatrix
Set type: genes differentially expressed in rat or human cells and tissues after a compound
Resource: https://ntp.niehs.nih.gov/drugmatrix/

Up-regulated or higher (322):
Tacr1, Sert1, Fuca1, Depp1, Nupr1, Chd4, Fgb, Slc10a1, Agt, Hadhb, Ctsc, Stap2, F5, Rdh5, Rnls, Enc1, Ephx1, Abhd14b, Txndc15, Aldh6a1, Mgp, Iah1, Nit2, Dennd5a, C4bpb,
St3gal6, C4bpa, Cpb2, Sec22b, Cmpk1, Retsat, Cxxc5, Pgcka1, Hnrnpk, Herpud1, Dram2, Slc19a2, Gsta2, Tmem205, Mbl1, Ndufs7, Rnf139, Gch1, Nt5e, Apoa1, Snx2, Cdc42, Tmbim6, Nlgn2, Slc25a33,
Esd, Zfp354a, Churc1, Kcnt1, Plg, Pah, Baat, Bzw1, Dnajc3, SULT1C1, Farsb, Aif1, Ang, Mag, Cyb5a, Arg1, Vps29, Emc3, Higd2a, Spp2, Fth1, Gtf2h5, Cox7b, Rarres2, Eci3,
Sec11c, Cideb, Fetub, Psma6, Cept1, Kmt2b, Scp2, Cth, Dnajb9, Lipc, Pop5, Pbld1, As3mt, Lamtor2, Dio1, Col18a1, Trappc1, Mrps35, Cyp7a1, Khk, Trir, Ubl4a, Stradb, Gjb1, Rpl10,
Snx3, Popdc2, Proc, Idi1, RGD1561181, Selenop, Polg, Ndufb11, Ca3, Serp1, Gne, P4hb, Cstb, Csad, Gchfr, Tsku, LOC685841, Eif3h, Serpind1, Kifc1, Stbd1, Tars1, Psmd13, Orai1, Plbd2,
Rnf128, Pon1, Trappc5, Sephs2, Myadm, Rps3a, Asgr2, Mrps18b, Ppm1a, Cops9, Nipsnap1, Fcna, Plau, Urah, Insig2, Rps19, Pabir1, Slc6a13, Isyna1, Klkb1, Adprs, Cd302, Snapin, Prph, Fcgrt,
Fabp7, Rps17, Ibsp, Rida, C1s, Wbp1l, Nedd4, Rps20, Ostf1, Rad23b, Atp5mc1, Psmd6, Furin, Tmem223, Kdelr1, Hoga1, Myh9, LOC366772, Sccpdh, Mif, Ctsd, Manf, Itih4, Cdo1, Hao2,
Eif4e2, Sar1b, Hsbp1, Atp5mf, Cd63, Serpina10, Ebp, Bmp1, Fads2, Stmp1, Rpl12, Pdk1, Ppp2r1b, Hmgcs1, Nr1i2, Icam1, Tob2, Ctsl, Bsg, Rps6, Klf9, Dnajc12, Ufsp2, Avpr1a, Copz1,
Tarbp2, Cisd1, Tyrobp, Sdf2l1, Araf, Nudt4, Macrod1, Uqcrh, Nme3, Tpt1, Rpl29, Cpn1, Eif2s2, C9, Tmem9b, Palmd, Rps15, Timm17b, Crot, Copz2, Apcs, Ndufb8, Slc37a4, A2m, Sc5d,
Stt3b, Usp5, Ran, Ypel3, Asgr1, Tagln2, Itih3, Lcat, Rrbp1, Tmem176a, Pxmp4, Hacl1, Selenof, Rexo2, Apoa5, Hpn, LOC679725, Serpina3n, Rpl39, Rps10, Mst1, Hprt1, Gckr, C5h1orf50, Eef1b2,
Prdx1, C1qc, Enpp2, Gabarap, Dus1l, Rnd2, Dazap1, Nr0b2, Apoc1, Hspa8, Sars1, Nipsnap3a, Vmp1, Serpina3c, Tsc22d1, Mpc1, Vkorc1, Lgals8, Guk1, Il6r, Rnaset2, Acss2, Mrpl53, Adora3, Map4k3,
Akr1d1, Trim28, Cebpa, Rpl18, Fbp1, Pklr, Pck1, Bri3, C1qa, Itm2c, Mrpl41, Psmb7, C5l1, Cope, Micos10, Stard10, Sod1, Ube2f, Slc2a2, Pigr, Etf1, LOC100910973, Mgat2, Rab11a, Vdac3,
Npm1, Pcmtd2, Mrpl27, Pfdn1, Tuba1b, Ccs, Eln, Tat, Adtrp, Taldo1, Mrpl18, Col4a1, Ndufb7, Tram1, Anapc11, Sparc, Nlrp6, Mgst1, Cxcl1, Crym, Gdi2, Snw1

Down-regulated or lower (278):
Aadac, Aadat, Abat, Abcb11, Abcc2, Abcc6, Abhd17c, Abtb2, Acaa1b, Acaa2, Acadl, Acads, Acadvl, Acp2, Acsl1, Acy1, Adh1c, Adi1, Adra1b, Adra2b, Agl, Ahcy, Akr1c14, Akr7a3, Alb,
Aldh3a2, Amacr, Ammecr1l, Ankrd13c, Aox1, Apoa2, Apoe, Arap1, Asic3, Atp5f1a, Atp5mc2, Atp5mc3, Atp5po, Azgp1, Babam2, Bckdhb, Bkgd, Bola1, C13h1orf115, C18h18orf32, C1qbp, Ca5a, Canx, Cavin3, Cbs,
Cd74, Cd8b, Cdc50a, Cdh17, Cdipt, Cdv3l1, CES5, Cisd3, Clpx, Cmbl, Comt, Cpq, Cpt1a, Cxcl12, Cycs, Cyp1a2, Cyp2a2, Cyp2c11, Cyp2c6, Cyp2e1, Cyp2f4, Cyp3a18, Cyp3a23-3a1, Cyp4f6, Dab2ip,
Ddc, Dmac1, Dnajc15, Dnpep, Dpyd, Dusp2, Dusp3, Echdc2, Emc10, Enpep, Ephx2, Erlin1, Ethe1, Fabp1, Fads1, Fbxo9, Fbxw5, Fmo5, Ftcd, G0s2, Gars1, Gbe1, Gc, Gjd2, Glod5,
Glul, Gnb1, Gpat4, Grhpr, Gstm1, Gsta3, Gstt3, Hadh, Hal, Hmga2, Hnrnpm, Hrg, Hsd17b10, Hsd17b2, Hsd17b6, HSD3B, Hspa5, Hspe1, Id3, Immt, Insyn1, Ip6k1, Isca2, Katnbl1, Kcna2, Pnp,
Kmo, Lamp1, Ldha, Ldhal1, LOC100125365, LOC120101643, LOC120102456, LOC302085, LOC685548, Lrp1, Ltap1, Mal2, Maob, Map2k5, Mat1a, Mdh2, Mgat4b, Mocs1, Mrpl15, Mrpl52, Mrps16, Mrps5, Mrps7, Msmo1, Msrb1,
Mtarc1, Mvd, Mxd4, Myd88, Napa, Naxd, Ndufv2, Nedd8, Nfe2l2, Nfib, Nme2, Nop9, Nr1h3, Nrep, Nsdhl, Nsmaf, Nudt7, Orm1, Osgin1, Papss2, Pcca, Pccb, Pdia3, Pecr, Pemt,
Pgam1, Pgap6, Pgk1, Phb2, Pitpnb, Plaat3, Pld2, Pmvk, Ppa1, Ppif, Ppp1r3c, Prcp, Prlr, Psma4, Psma5, Psmb3, Psmc1, Psmc2, Psmc4, Psmd2, Psme1, Psmg1, Pts, Pttg1ip, Pxmp2,
Rbm25l1, Rbm8a, Rbp1, Reep6, Rfk, RGD1564906, Rhot1, Rmnd5a, Rnase4, Rpl10a, Rpl21, Rpl23, Rpl32, Rpl6, Rps11, Rps8, Rrp7a, Samm50, Scarb1, Sdhb, Septin9, Shmt2, Sigmar1, Slc17a5, Slc22a18,
Slc22a7, Slc25a10, Slc25a30, Slc27a2, Slc7a9, Slco2b1, Slpi, Smim14, Sod2, Srd5a1, Srm, Srsf5, Stac3, Sts, Sult1a1, Sult1e1, Sumo3, Swi5, Tbca, Tcp1, Timm10, Tmed9, Tmem14c, Tmem150a, Tmem254,
Tmem97, Tprg1l, Trap1, Trnt1, Tspan31, Tst, Ttc13, Ttn, Tubb4b, Txn1, Txnip, Ubl3, Ugdh, Ugp2, UGT1A6, Ugt2b15, Upb1, Uqcrc2, Urod, Vdac2, Vps51, Vtn, Wdr83os, Xirp1, Yrdc,
Ywhah, Zfp36l1
